Set: CRCGN013_HEPG2_24H:N12
Species: Homo sapiens
Database: Harmonizome dataset Carcinogenome Chemical Perturbation Carcinogenicity Signatures
Description: glutaraldehyde 1.21 um perturbation at 24 h in HEPG2 (Carcinogenome)
Set type: small molecule perturbation
Association: gene-small molecule perturbation associations by differential expression of gene following small molecule perturbation
Measurement: gene expression by L1000 assay

Increased expression (17):
MYLK, CYCS, STIMATE, METRN, CHMP6, MLLT11, LCN2, NR1H2, CHN1, SLC75A1, SSBP2, WASF3, RXYLT1, EGF, DDX42, GPER1, SIRT3

Decreased expression (22):
- CNDP2 (carnosine dipeptidase 2)
- LDHD (lactate dehydrogenase D)
- GNAS (GNAS complex locus)
- TRIB3 (tribbles pseudokinase 3)
- ZDHHC6 (zDHHC palmitoyltransferase 6)
- DUSP6 (dual specificity phosphatase 6)
- SLC35F2 (solute carrier family 35 member F2)
- HSD17B11 (hydroxysteroid 17-beta dehydrogenase 11)
- CD320 (CD320 molecule)
- YTHDF1 (YTH N6-methyladenosine RNA binding protein F1)
- ST6GALNAC2 (ST6 N-acetylgalactosaminide alpha-2,6-sialyltransferase 2)
- MAPK13 (mitogen-activated protein kinase 13)
- CDC20 (cell division cycle 20)
- TNIP1 (TNFAIP3 interacting protein 1)
- TSEN2 (tRNA splicing endonuclease subunit 2)
- PCNA (proliferating cell nuclear antigen)
- IARS2 (isoleucyl-tRNA synthetase 2, mitochondrial)
- FABP5 (fatty acid binding protein 5)
- CRELD2 (CRELD disulfide isomerase 2)
- ZW10 (zw10 kinetochore protein)
- TLE1 (TLE family member 1, transcriptional corepressor)
- CCNB2 (cyclin B2)
